CPC005 PC3 6H-penicillic acid-10.0
Homo sapiens, Enrichr library LINCS L1000 Chem Pert

Set type: genes differentially expressed after treatment with a drug or compound
Resource: https://clue.io/

Up-regulated or higher (25):
ABHD2 ALDH3A1 AMZ2 ANKRD12 AP1M2 APC2 B3GALT1 BCR BMAL1 BNC2 CD81 CDC40 CLN3 DICER1 DNAH9 EP300 ERGIC3 ESR1 LINC00115 PMVK POLD4 PTK2B RAP2A SYNGR3 TFDP1

Down-regulated or lower (28):
- ALPG (alkaline phosphatase, germ cell)
- ARL3 (ARF like GTPase 3)
- ATP6V0E1 (ATPase H+ transporting V0 subunit e1)
- CDK10 (cyclin dependent kinase 10)
- CEP57 (centrosomal protein 57)
- DR1 (down-regulator of transcription 1)
- DYRK1B (dual specificity tyrosine phosphorylation regulated kinase 1B)
- ECEL1 (endothelin converting enzyme like 1)
- HNRNPH3 (heterogeneous nuclear ribonucleoprotein H3)
- NPBWR2 (neuropeptides B and W receptor 2)
- PMP22 (peripheral myelin protein 22)
- PMPCA (peptidase, mitochondrial processing subunit alpha)
- PNLIPRP2 (pancreatic lipase related protein 2 (gene/pseudogene))
- RARB (retinoic acid receptor beta)
- RC3H2 (ring finger and CCCH-type domains 2)
- SPAG7 (sperm associated antigen 7)
- SPICE1 (spindle and centriole associated protein 1)
- ST3GAL6 (ST3 beta-galactoside alpha-2,3-sialyltransferase 6)
- ZNF783 (zinc finger protein 783)
- ZNF787 (zinc finger protein 787)
- ZNF79 (zinc finger protein 79)
- ZNHIT2 (zinc finger HIT-type containing 2)
- ZNHIT3 (zinc finger HIT-type containing 3)
- ZNHIT6 (zinc finger HIT-type containing 6)
- ZWILCH (zwilch kinetochore protein)
- ZWINT (ZW10 interacting kinetochore protein)
- ZXDB (zinc finger X-linked duplicated B)
- ZXDC (ZXD family zinc finger C)
